Set: AT-13387
Species: Homo sapiens
Database: Enrichr library LINCS L1000 Chem Pert Consensus Sigs
Set type: genes differentially expressed after treatment with a drug or compound
Resource: https://maayanlab.cloud/sigcom-lincs/#/Download

Up-regulated or higher (245):
MBOAT7, DLG5, AHSA1, TGM2, EFEMP1, RABGAP1, FAM13B, RACGAP1, HMMR, CKAP2, STOM, TXNIP, TBL1X, SPR, PCBD1, BRD8, CRYZ, NDRG1, EPCAM, PFKM, DDOST, UCP2, CCNG1, GNE, ASCL1,
SNX6, TARP, HSP90AB1, WFDC2, SORL1, STAT6, CGA, FNBP1, DDAH1, DNAJB6, CS, GPNMB, STS, HSPA1A, PTOV1, DNAJB1, ELF5, UBE2C, CRYAB, RELN, AUTS2, AGR2, CENPF, NNT, B4GAT1,
IGBP1, BEX4, QPRT, PLK1, NUDT9, SLC39A6, ATP5MC2, ATP9A, LRRC1, FAM13A, EIF2S3, CANX, HMGB2, ADI1, PTGER4, TPBG, LGALS3BP, HSP90AA1, EFHD1, HSPD1, IRS1, SUN2, TNNT1, RND3, UFC1,
HSPB1, BAG3, CYFIP2, CCDC28A, C1QB, SERPINH1, KIF11, COX7A2L, ERBB3, MAGED2, ARL6IP1, PTPRN2, PERP, CNOT8, DNAJA1, ATP6V1A, PHF8, CENPE, RGS2, TNNC1, SYF2, ELF1, PLXNB2, VAMP8, KRT18,
SPINT2, YKT6, PCBP2, SPAG7, BCAM, NCAPD2, TOP2A, BEX3, TTK, CITED2, USP9X, MME, HIGD2A, AURKA, SLC11A2, SLC35E2B, GCC2, TAB2, MTUS1, P4HA2, BBX, SMC1A, NFAT5, CCNB2, EIF3F,
PSG5, MYO6, GABARAPL1, CAMK2N1, PROM1, NPC2, KRT19, OXTR, CCNB1IP1, FXR1, TBC1D2B, NDUFA10, SNRNP200, CAPN6, OBSL1, PRPF8, ACKR3, CLSTN1, TMBIM6, COL2A1, CCT8, BAZ2B, ATG14, USP48, TSPYL5,
DAPK1, AFF1, LANCL1, ERGIC3, TBC1D4, TP53, RCN1, SLIT2, COBLL1, CDK19, AKR1B1, GALNT12, FTH1, FBP1, RSL1D1, NAV2, GPC3, PRUNE1, KIF20A, JUP, EIF4B, AKAP9, S100A4, CUL4B, CCT4,
ANKS1A, CPS1, RBM23, BASP1, SLC2A10, NYNRIN, DLK1, HBP1, HSP90B1, FOXO4, MYBPC1, HSPE1, YWHAE, HSPH1, MYL6B, ATXN7L3B, SYNPO, MAOA, NUMA1, PHACTR2, PUDP, BNIP3L, ADGRG6, ST13, LY6E,
COPZ1, WDTC1, SEC24B, SARAF, LRPPRC, NUP133, DLGAP5, LITAF, GOLGB1, SLC25A6, KDELR1, HSPA8, GTF3C3, ENPP2, KRT7, PHF3, HMG20B, EFCAB14, ORAI3, ZMYND8, LETMD1, P3H2, NPEPPS, ALCAM, KLHDC10,
ERBB2, PUM1, CCNI, MMP12, ADIRF, ASPM, PDCD4, OSBPL9, COL4A3, RBMX, CCNG2, NEBL, NEDD4L, MBNL2, EIF2AK1, DHRS3, SCUBE2, C1QA, JADE2, RARRES1

Down-regulated or lower (250):
ID2, SIGMAR1, SPINK2, TIMM8B, TUBB3, EGR3, DPH2, PDGFRA, ADM, ALOX5, F12, SERPINB5, GAP43, DUSP6, S100A9, CYCS, FCN1, NQO2, MCM6, LRRC15, PMEPA1, AKAP12, EIF1AY, UCHL3, SDC1,
GRIA2, TNC, TIPIN, BLVRB, SERPINB1, LSM7, ADAM19, EMP1, RPIA, SLC30A1, RPP40, PLGRKT, IL1A, MCM4, EAF2, TLR4, ATXN1, FABP5, FAH, POLE2, GEM, TXNDC9, LGALS3, IRF7, PPRC1,
NDUFAF1, ID4, PDZK1IP1, PMS1, GREM1, PTPRZ1, S100A2, SERPINE2, GSTA4, PCK2, GGH, HMOX1, TMEM126B, GFPT2, FKBP11, JAG1, PTGER2, RXYLT1, DCLK1, CCNE2, TIPARP, TNFRSF17, PNP, RELB, IFI27,
DONSON, F3, ABHD14A, KLF4, FAM216A, RFC4, NOP16, IER3, STK10, RRP7A, CDC6, POU2AF1, TSEN2, DRAP1, JPT1, SCO2, ISG20, THBD, CLEC2B, PMAIP1, BOP1, CALML5, YWHAH, MGAT2, PEA15,
SPON1, LRRC17, PAFAH1B3, POLR3G, FTSJ1, DEGS1, CXCL3, PSMC3IP, DNM3, SERPINB2, CORO1C, JUN, MYC, PYCR1, TGFA, PLXNC1, PLAU, ATF3, ALG6, EIF4EBP1, ARHGEF40, UPP1, GPM6B, DUSP5, RUBCNL,
PHLDA1, CD36, LMO4, MMP11, NTRK2, EZH2, SCGB2A2, SPRY4, KLF6, SNAI2, HOPX, GINS2, CDC25A, AREG, TGFBI, CENPU, TUBA4A, ARL4A, FRZB, SOX9, ID1, FLAD1, RRS1, THBS2, KLF10,
PRSS3, AMDHD2, ANXA5, AGT, CXCL8, IER2, KRT6B, NDUFAF3, SH2B3, ASPH, NXT1, THBS1, SRM, MMD, LMCD1, DTL, CXCL2, TMEM158, PLAUR, ELK3, MT1X, DUSP7, TXN, CSTA, TSPAN7,
SFN, BHLHE40, COL6A2, WSB2, CDC45, INHBA, RBBP8, TNFRSF12A, PITPNC1, CRY1, PLAT, KRT1, MRPL24, TUBB2A, COL9A3, TRIM9, STK17A, EIF5, TUBB2B, REG1A, SFRP4, IFI16, LIF, NME1, FABP7,
PAK1IP1, IL17RB, FOSL1, SRSF7, SERPINE1, KLF2, PSMD12, ASPN, PCOLCE2, C3, KRT6A, UBIAD1, MCUB, GLIPR1, CXCL12, DDX39A, DDX21, HNRNPAB, AKR1C3, NOLC1, GATM, GLRX2, RFTN1, F2RL1, TIMP4,
PHLDA2, TYMP, VCAN, ANKRD10, RUFY3, JCHAIN, HBEGF, CXCL14, TUBG1, TM4SF1, KHDRBS3, PUS1, POLR2L, POP5, PELI1, ABHD6, SIRPA, IFRD2, PXMP2, MCL1, GPM6A, EREG, DLX2, SLC20A1, TKTL1
